# 8-Hydroxyquinoline_MIA PaCa-2

Organism: Homo sapiens
Source: Harmonizome dataset Tahoe Therapeutics Tahoe 100M Perturbation Atlas
Set type: drug perturbation
Association: gene-drug perturbation associations by differential expression of gene following drug perturbation
Measurement: gene expression by RNA-seq

8-Hydroxyquinoline perturbation in MIA PaCa-2 cell line (Tahoe Therapeutics)

Increased expression (100):
DST, PSD3, NFAT5, GBE1, CADM2, MACF1, HSP90B1, NPAS2, CSMD3, ERRFI1, ENO1, RPS12, LDHA, SCD, ZDHHC14, EFNA5, TNS3, CANX, TTC3, PRELID2, BNIP3L, RPS18, RPL37A, CAPRIN2, IMMP2L,
NPM1, P4HB, ZSWIM6, SDK1, KCNMA1, TSC22D1, SQSTM1, CALR, HSP90AB1, LOXL2, RPL31, DNAJC5, EGFR, AGAP1, EPHA4, ANGPTL4, GNPDA1, HOMER1, RPL37, INTS6, CXCL8, DPYD, SOD2, KDM4C, TP63,
BIRC3, PDE10A, HDLBP, SPTAN1, PYGL, RAPH1, PPP1R15A, EXOC4, RPS27, DENND1A, HIVEP2, LYST, RACK1, ADARB1, GOLGB1, DNER, MYCBP2, CFLAR, LPP, MYOF, NEK10, RPS8, ARHGAP5, PGM3, APLP2,
IFI6, PKM, GOLGA3, HERC4, HDAC9, EEF1G, PGK1, PLIN2, RUNX1, PLK2, P4HA1, RASSF8, JUN, MCL1, HSPH1, MBNL2, ABTB2, CAPN2, HM13, DOCK1, SRSF9, UBAP2, HIVEP1, ARFGEF3, PDIA4

Decreased expression (100):
GAPDH, PTMA, POTEF, TMSB10, NUCKS1, TMSB4X, CENPF, DLG1, ACTG1, VIM, PRRC2C, GPRC5A, SRGAP1, MT1X, RTN4, RBM25, MKI67, TOP2A, SMC4, PABPC1, SRPK2, EIF4A1, TOP1, KHDRBS1, PPP2R2A,
PTK2, DIAPH3, WARS1, THOC2, STRN3, MATR3, RPL35A, GARS1, ZMYND8, KMT2C, ECT2, SMURF2, PNISR, CD44, HSPA5, NOP58, BRWD1, NCOR1, ZNF292, DEK, MARCHF6, SETD5, CHD1, MLLT10, ZFR,
PUM2, ARL6IP1, ADGRG6, QKI, RBM39, CALM2, SPATS2L, MTF2, MIS18BP1, MNAT1, DDX56, OLA1, KPNA4, KMT2E, SMURF1, HNRNPH1, CNOT1, RPS21, MAP1LC3B, PAN3, PRKDC, ANKRD28, ASPM, RPS24, TRA2A,
CAPZA1, PHIP, TBL1XR1, TCERG1, IFIH1, SEPTIN7, PFN1, CELF1, KDM3A, ARID4B, RSRC2, GART, PTBP2, FLNB, TAF1D, RIGI, AP2B1, SLC25A36, WASF2, FOXJ3, BRD4, RSRC1, SLC38A2, TPX2, KLF6
